Gene list: UNC-0642
Species: Homo sapiens
Database: Enrichr library LINCS L1000 Chem Pert Consensus Sigs
Set type: genes differentially expressed after treatment with a drug or compound
Resource: https://maayanlab.cloud/sigcom-lincs/#/Download

Up-regulated or higher (244):
ABHD17A, ABHD2, ACAT2, ACSL1, ACTG2, AEBP1, AGR2, AGT, ALDH1A1, ALDH3A2, ALDOC, ANGPT1, ANGPTL4, ANKRD10, AOPEP, AP1S2, APBB2, ARGLU1, ASAP2, ASPN, ATP2B2, ATP6V0E2, ATP9A, AURKB, AUTS2,
AZGP1, BCAS1, BCL6, BEX1, C1QTNF3, CA11, CADM1, CASD1, CBX1, CBX6, CCDC86, CCNB1, CD14, CD163, CD200, CD9, CDK1, CEP55, CHI3L1, CHI3L2, CHKA, CNN3, COL1A2, COL6A3, CPA3,
CPE, CRYM, CST3, CTSK, CXCL10, CXCL13, CXCL9, DBI, DDR2, DDX39A, DLC1, DNAJA1, DNM3, DPYSL2, DUSP1, EFNB2, ENO2, ERG28, EXPH5, FADS1, FADS2, FAIM2, FAP, FASN, FGL2,
FILIP1L, FN1, FXYD6, GABBR1, GEM, GINS1, GLUL, GNAS, GNG4, GPNMB, GPSM2, GPX2, GPX3, GRK2, GRK5, GUCY1A1, HIRA, HMGB2, HMGCR, HMGCS1, HNRNPA1, HSD17B7, HSPB8, IDI1, IFRD2,
IGF2BP3, IGFBP5, INSIG1, IRS2, ISL1, ITGAE, KANK1, KIF14, KIF5B, LMO3, LOX, LOXL2, LPIN1, LSS, LTF, LYZ, MAF, MAP3K5, MAP7, MCTP1, MEF2C, MEIS2, MGP, MMP2, MS4A6A,
MSMB, MSMO1, MTUS1, MYBPC1, MYL6B, MYLK, NAV2, NCAM1, NCOA1, NDRG2, NDRG4, NEBL, NPY, NRCAM, NRN1, NSDHL, NSG2, NUAK1, NUSAP1, OPHN1, PAN2, PAX5, PAX6, PBX3, PCDH9,
PCLAF, PCP4, PDE4DIP, PDE8B, PDGFRL, PDLIM3, PDP1, PDZRN3, PEG10, PFKP, PHACTR2, PHYH, PKIA, PLN, PLOD2, PLPP3, PLXNA2, PMP22, PNMA2, POSTN, PPP1R15A, PRUNE2, PSRC1, RCAN2, REEP1,
RGS2, RHOBTB3, RIMS3, ROCK2, RPL10, SCD, SCD5, SCPEP1, SEC14L2, SERPINA1, SERPINA3, SERPINF1, SERPINI1, SFRP4, SGCE, SLC1A3, SLC26A2, SLC29A1, SLC38A1, SLCO4A1, SMARCB1, SNAP25, SNX7, SOBP, SOD2,
SORBS1, SOX11, SOX9, SPARCL1, SPOCK1, SPRY2, SQLE, SRSF5, SRSF7, ST18, STK39, SULF1, SV2A, SYNE1, SYT1, SYT11, TACC2, TBX3, TCEAL2, TCF4, TF, TFAM, THBS2, TIA1, TIMP3,
TMEM14A, TMEM158, TMEM176B, TMEM260, TOP2A, TPSAB1, TPSB2, TRIM2, TSC22D1, TTN, TUBA1A, UBE2C, UBE2S, WASF1, WEE1, WSB1, ZBTB38, ZSWIM8, ZWINT

Down-regulated or lower (249):
ABCG2, ACSL4, ADCY7, ADGRG6, ADIRF, ADO, AGA, AHSP, AIDA, AKR1B10, ALAS2, ALCAM, ALDOB, AMMECR1, ANPEP, ANXA1, AQP3, AREG, ARMCX2, ARMCX3, ARMCX6, ASNS, ASS1, ATP10B, ATP2B1,
BCAT1, BIRC3, BST2, BTG3, C2CD2, CA2, CASP1, CASP10, CASP8, CCL20, CCR7, CD40, CD48, CD55, CDKN1A, CDSN, CHSY1, CISH, CLIC5, CLNS1A, CORO2A, COX7B, CPM, CPOX, CPS1,
CREM, CSGALNACT1, CSTA, CTH, CTSW, CXCL2, CXCL5, CYP1B1, CYP4B1, CYTIP, DDIT4, DDX21, DDX3Y, DEFB1, DENND1A, DOCK10, DSC1, DSG1, DSP, DUOX2, DYNLT1, E2F2, E2F3, ECPAS, EDN3,
EIF1AY, EIF4EBP1, EIF5B, EPPK1, ESR1, ETNK1, FBXO11, FKBP11, FKBP9, FLG, FOLR1, FSCN1, GALC, GLS, GOLT1B, GPR171, GPR65, GYPC, HAL, HBB, HBD, HERC5, HMG20B, HOPX, HOXD1,
HSPA13, HTATIP2, ICAM2, IFI27, IFI44, IFIT3, IFITM1, IFITM2, IL15, IL18, IL27RA, IL32, IL7R, IRF4, ISYNA1, ITGA4, ITK, JCHAIN, JPT1, KDM5D, KLK10, KLK5, KLK7, KLK8, KLRB1,
KPNA6, KRT1, KRT14, KRT16, KRT17, KRT2, LAMP3, LAPTM4B, LCE2B, LGALS3, LITAF, LRRFIP1, LRRN3, LSM1, LSM5, LSP1, LST1, LY6D, LY75, MAGEA3, MAGEA6, MALL, MAMLD1, MCAM, MDFIC,
MFSD12, MKRN1, MSLN, MT1E, MT1F, MT1G, MT1H, MT1HL1, MT1X, MT2A, MTM1, NAT1, NDN, NELL2, NES, NLRP2, NPY1R, NSG1, OASL, OLFM4, PAK1, PCK2, PDGFC, PDZD8, PDZK1IP1,
PLAC8, PLGRKT, PPBP, PRAME, PRDX4, PRPF4, PSAT1, PYCARD, RAB11FIP1, RAB38, RAPGEF2, RASIP1, RBM3, RBM47, RCN1, REST, RNF11, RNF170, RPL36, RPS17, RPS27L, RPS4Y1, RREB1, RSAD2, RUNX3,
S100A7, S1PR1, SEL1L3, SELENBP1, SERPINB7, SERPINB9, SLAMF7, SLC30A1, SLC39A8, SLC4A1, SLC7A1, SLCO3A1, SLPI, SNRPD2, SOAT1, SOCS1, SORL1, SPINK2, SPON2, SRGN, STAT3, STAT4, STK17A, TACSTD2, TENT5A,
TFPI, TGFBR3, TKTL1, TM4SF20, TMEM45A, TNFAIP8, TNFRSF17, TNFSF10, TRAT1, TXK, TXN, TXNDC9, TXNIP, TYRP1, UFM1, UPP1, UQCRH, VAMP8, WT1, XK, XPO7, ZC3HAV1, ZMAT3, ZNF217
